Organism: Homo sapiens
Source: Harmonizome dataset CM4AI KOLF21J CRISPRi Gene Perturbation Atlas
Set type: gene perturbation
Association: gene-gene perturbation associations by differential expression of gene A following perturbation of gene B
Measurement: gene expression by RNA-seq

Increased expression (242):
CDK3, CD68, SERPINF2, RHCG, SLC34A2, LRRC38, SPNS2, B3GALT2, ADRB1, ACVR1C, WDR93, GOLGA6L4, SAMD10, FOXP2, PP2D1, RNF222, DRD4, SPINK2, CDH26, GLIPR1, ZDHHC11B, SLC36A2, RXFP1, LMNTD1, DNAAF11,
TMEM191C, IL23A, CRYBA4, MMP20, RNF112, SREK1IP1, VCL, APCDD1, TERT, DNAJC5G, RIMBP2, SYNPO2L, ALOX15, SOX18, TM4SF1, LRRTM2, IGFL2, CD14, CD160, NXPH4, MYBPC1, OR10A5, COL15A1, MMP28, ATOH8,
ATOH7, MPZ, MRC1, GYS2, CHRNB2, TMEM82, PCGF1, TTLL2, DUSP10, GSTM5, TNC, ADAM33, SULT1A4, LILRB3, PTGS1, SLC30A2, ITIH2, LRRD1, CIMIP2B, SEPTIN2, MACROH2A1, AANAT, PNLIPRP1, TRPC7, STX12,
KRT86, MATCAP2, TMPRSS2, OR9H1, H4C1, SMIM41, VEGFD, NOTCH2NLB, NHERF4, NPIPA6, RAMACL, H3-7, IHO1, CFAP276, TMEM225B, H4C2, RTL5, SELL, MROH5, LTB, ACTL8, DNAI1, ELAVL3, NTRK1, TMEM145,
CCDC110, TMPRSS11D, CST11, ZC3H11A, PDE6A, PCDHA6, PTPRQ, FCGR2A, PRG4, IL1R1, SLC9A3, SLAMF1, BHLHA9, HAPLN2, NPIPB9, TMEM233, LDHAL6A, SP140, MYO7A, UPP2, HSD17B13, PCDHGA7, P2RY11, ISL1, LIME1,
PPP1R14C, CER1, ANKS4B, EMILIN1, KLK12, SPATA9, LRRC15, TTC9B, TBXA2R, UBQLNL, BTNL2, GET4, DNAJC12, F11, IL21R, PLET1, PKDREJ, SLC47A2, NPBWR1, CYS1, CALR3, SLCO2B1, MXRA8, NYX, CLUL1,
INSL3, HLA-B, SERPINB8, OPTC, OTP, MEPE, FBXO15, STRC, RIIAD1, CFAP126, PFN4, CFP, EPHA5, GFRAL, AGER, SIGLEC15, CRHBP, PYGO1, TP63, NT5C1B, PLCD4, SEL1L2, GALNTL6, MR1, CLIC2,
ECM1, APOA1, ANKRD37, IRX5, ACKR3, PIK3C2G, STARD5, FGF18, RBM15B, AOC1, LAMP5, WFDC11, CD80, FOXG1, MEIOB, SHISA3, RTN4RL1, TMEM154, IL12A, KCNK4, CTF1, FGF10, MYF5, EMCN, ITGBL1,
NACA2, SGCG, PARP15, SCGB1A1, PSD2, GBA3, TPH1, FBXO32, CCDC51, TWIST1, ZKSCAN2, DAPL1, BAZ1B, NET1, ACYP1, BLTP2, RIMS3, SPAG16, MARCHF4, ALOX5, PLEKHN1, C9orf153, COL4A4, PDE3B, FAM89B,
GRIA3, RBBP7, SLC38A10, SLC24A2, SMURF2, CDK10, ORAI1, EIF3I, TTC12, PI4KB, STC1, RND3, PLD5, SFRP4, MIPOL1, EHMT1, MAP3K1

Decreased expression (116):
- CACNA1E (calcium voltage-gated channel subunit alpha1 E)
- LRCH4 (leucine rich repeats and calponin homology domain containing 4)
- TRIM39 (tripartite motif containing 39)
- ZNF182 (zinc finger protein 182)
- AFAP1L2 (actin filament associated protein 1 like 2)
- CLDN15 (claudin 15)
- TCF24 (transcription factor 24)
- FAAP24 (FA core complex associated protein 24)
- IPO5 (importin 5)
- WIPF3 (WAS/WASL interacting protein family member 3)
- HNRNPA2B1 (heterogeneous nuclear ribonucleoprotein A2/B1)
- PARP2 (poly(ADP-ribose) polymerase 2)
- ENOSF1 (enolase superfamily member 1)
- PAPSS2 (3'-phosphoadenosine 5'-phosphosulfate synthase 2)
- COX18 (cytochrome c oxidase assembly factor COX18)
- SERTAD3 (SERTA domain containing 3)
- RRAGA (Ras related GTP binding A)
- ZNF667 (zinc finger protein 667)
- AXIN2 (axin 2)
- E2F7 (E2F transcription factor 7)
- NRBP1 (nuclear receptor binding protein 1)
- FMN1 (formin 1)
- LNPK (lunapark, ER junction formation factor)
- HGS (hepatocyte growth factor-regulated tyrosine kinase substrate)
- SLC38A5 (solute carrier family 38 member 5)
- DPH2 (diphthamide biosynthesis 2)
- ZBTB49 (zinc finger and BTB domain containing 49)
- PNMA8A (PNMA family member 8A)
- GTPBP8 (GTP binding protein 8)
- HTR1D (5-hydroxytryptamine receptor 1D)
- ANTXR2 (ANTXR cell adhesion molecule 2)
- CGAS (cyclic GMP-AMP synthase)
- MAP7D2 (MAP7 domain containing 2)
- C8orf58 (chromosome 8 open reading frame 58)
- POMGNT1 (protein O-linked mannose N-acetylglucosaminyltransferase 1 (beta 1,2-))
- SYNJ2BP (synaptojanin 2 binding protein)
- SLFNL1 (schlafen like 1)
- WDR5 (WD repeat domain 5)
- ARHGEF2 (Rho/Rac guanine nucleotide exchange factor 2)
- POPDC1 (popeye domain cAMP effector 1)
- SOX15 (SRY-box transcription factor 15)
- LINC02762 (long independently transcribed non-coding RNA 2762)
- CRB2 (crumbs cell polarity complex component 2)
- MEGF9 (multiple EGF like domains 9)
- NAXD (NAD(P)HX dehydratase)
- ADGRG3 (adhesion G protein-coupled receptor G3)
- MYZAP (myocardial zonula adherens protein)
- IGSF22 (immunoglobulin superfamily member 22)
- SMTNL2 (smoothelin like 2)
- POU2F3 (POU class 2 homeobox 3)
- GDF5 (growth differentiation factor 5)
- KCNG1 (potassium voltage-gated channel modifier subfamily G member 1)
- PITPNM2 (phosphatidylinositol transfer protein membrane associated 2)
- ACTRT3 (actin related protein T3)
- KLK1 (kallikrein 1)
- ZMAT1 (zinc finger matrin-type 1)
- ABCC6 (ATP binding cassette subfamily C member 6)
- FLACC1 (flagellum associated containing coiled-coil domains 1)
- SLC16A13 (solute carrier family 16 member 13)
- PLP2 (proteolipid protein 2)
- SPDYE2B (speedy/RINGO cell cycle regulator family member E2B)
- LGR6 (leucine rich repeat containing G protein-coupled receptor 6)
- FOXJ1 (forkhead box J1)
- CNDP1 (carnosine dipeptidase 1)
- BTBD19 (BTB domain containing 19)
- RLN1 (relaxin 1)
- POU3F4 (POU class 3 homeobox 4)
- ZNF34 (zinc finger protein 34)
- CA3 (carbonic anhydrase 3)
- KLHL10 (kelch like family member 10)
- KLHL18 (kelch like family member 18)
- TDRD12 (tudor domain containing 12)
- HSD17B1 (hydroxysteroid 17-beta dehydrogenase 1)
- MEX3B (mex-3 RNA binding family member B)
- EFNA3 (ephrin A3)
- MAT2A (methionine adenosyltransferase 2A)
- ZBTB37 (zinc finger and BTB domain containing 37)
- OPA3 (outer mitochondrial membrane lipid metabolism regulator OPA3)
- GRSF1 (G-rich RNA sequence binding factor 1)
- SLC15A1 (solute carrier family 15 member 1)
- CCDC191 (coiled-coil domain containing 191)
- SLCO4C1 (solute carrier organic anion transporter family member 4C1)
- ZNF589 (zinc finger protein 589)
- SNAP47 (synaptosome associated protein 47)
- FMN2 (formin 2)
- CEP15 (centrosomal protein 15)
- TRAF3IP2 (TRAF3 interacting protein 2)
- ARHGAP32 (Rho GTPase activating protein 32)
- PJA1 (praja ring finger ubiquitin ligase 1)
- DFFB (DNA fragmentation factor subunit beta)
- LSG1 (large 60S subunit nuclear export GTPase 1)
- PTDSS1 (phosphatidylserine synthase 1)
- TRIB3 (tribbles pseudokinase 3)
- FBXO41 (F-box protein 41)
- ARHGEF12 (Rho guanine nucleotide exchange factor 12)
- ERCC1 (ERCC excision repair 1, endonuclease non-catalytic subunit)
- WWTR1 (WW domain containing transcription regulator 1)
- ANGPTL2 (angiopoietin like 2)
- NKAIN4 (sodium/potassium transporting ATPase interacting 4)
- GXYLT1 (glucoside xylosyltransferase 1)
- LSM11 (LSM11, U7 small nuclear RNA associated)
- MEPCE (methylphosphate capping enzyme)
- ATXN2L (ataxin 2 like)
- LGALS8 (galectin 8)
- CD37 (CD37 molecule)
- ENC1 (ectodermal-neural cortex 1)
- LPAR3 (lysophosphatidic acid receptor 3)
- OR52A1 (olfactory receptor family 52 subfamily A member 1)
- TMUB1 (transmembrane and ubiquitin like domain containing 1)
- HACE1 (HECT domain and ankyrin repeat containing E3 ubiquitin protein ligase 1)
- NELL2 (neural EGFL like 2)
- TRIP12 (thyroid hormone receptor interactor 12)
- CPNE3 (copine 3)
- COL13A1 (collagen type XIII alpha 1 chain)
- RBM47 (RNA binding motif protein 47)
- TARS1 (threonyl-tRNA synthetase 1)

Gene set: SYS1
Sys1 golgi trafficking protein. SYS1 forms a complex with ADP-ribosylation factor-related protein ARFRP1 (MIM 604699) and targets ARFRP1 to the Golgi apparatus (Behnia et al., 2004 [PubMed 15077113]).[supplied by OMIM, Aug 2009] (NCBI Entrez Gene Database, 90196)
